Gene list: Rofecoxib-775 mg/kg in Corn Oil-Rat-Liver-1d
Species: Rattus norvegicus
Database: Enrichr library DrugMatrix
Set type: genes differentially expressed in rat or human cells and tissues after a compound
Resource: https://ntp.niehs.nih.gov/drugmatrix/

Up-regulated or higher (337):
A2m, Aasdhppt, Abi1, Acads, Acat1, Acot9, Acox2, Acsm2, Acy1, Adi1, Adrm1, Aif1, Akr1d1, Akr7a3, Alad, Alb, Aldh6a1, Anapc5, Ap2m1, Apcs, Apoa1, Apoo, Arf5, Asgr1, Asns,
Atp5f1c, Atp5f1d, Atp5mc2, Atp5mc3, Atp5mf, Atp5pb, Atp5po, Atp6ap2, Bgn, Bkgd, Bsg, Btf3, Bud31, C13h1orf115, C18h18orf32, C1qc, C4bpb, C8b, C9, Ca3, Calm2, Canx, Cars1, Ccl6, Ccna2,
Cd14, Cd1d1, Cd302, Cd3d, Cdk1, Cdkn3, Cela1, Ces1c, CES5, Cfi, Chac1, Churc1, Cib1, Cks1b, Cks2, Clec4f, Clu, Cnpy3, Col18a1, Col4a1, Cope, Cops6, Cox5a, Cox7b, Cpq,
Cpt1a, Cr1l, Cstb, Cth, Ctsc, Ctsd, Ctsf, Ctsh, Cuta, Cxcl1, Cyb5a, Cyp17a1, Cyp1a2, Cyp2c11, Cyp2c22, Cyp2c6, Cyp2f4, Cyp3a18, Cyp3a23-3a1, Cyp4f6, Dazap1, Dclre1a, Dctpp1, Dcxr, Ddc,
Dgat1, Dmgdh, Dnajc9, Dph3, Dpys, Dram2, Dynll1, Eef1g, Eif2s2, Eif3h, Eif4ebp1, Emc3, Ephx1, Exosc5, Fads1, Fads2, Fahd2a, Fcgrt, Fth1, Furin, G0s2, Gabarap, Gadd45a, Gamt, Gars1,
Gchfr, Gclc, Gjb1, Gjd2, Gk, Glyatl2, Got2, Grn, Grpel1, Gsr, Gsta2, Gstm1, Gstt3, Gtf2h5, Gys2, Hacd2, Hadh, Havcr1, Hcfc1r1, Herpud1, Hibadh, Hikeshi, Hmg20b, Hmgb2, Hmgn1,
Hmgn3, Hnrnpf, Hnrnpk, Hpn, Hprt1, Hsd17b2, Iars1, Il1rap, Kgd4, Kifc1, Klkb1, Lamtor2, Lamtor4, LOC685548, Lrpap1, Lrpprc, Lsr, Macroh2a1, Mal2, Masp2, Mbl1, Mgmt, Micos10, Mif, Minpp1,
Mmp14, Mpc1, Mpp1, Mrpl11, Mrpl14, Mrpl27, Mrpl30, Mrpl41, Mrpl53, Mrps11, Mrps12, Mrps16, Mrps24, Mrps25, Mrps33, Mrps35, Mst1, Naxe, Ndufa5, Ndufb11, Ndufb5, Ndufb7, Ndufb8, Ninj1, Nme1,
Nme2, Nme3, Nqo1, Nr2f6, Nupr1, Osgin1, Otc, P4hb, Pacc1, Park7, Pcbp1, Pdia3, Pdk2, Pgam1, Pgap6, Pgcka1, Pgk1, Pgrmc1, Plau, Plpp2, Pls3, Pmpca, Pold4, Polr2i, Pon1,
Pon2, Pop5, Ppif, Prc1, Prdx2, Prdx4, Prph, Psat1, Psmb10, Psmb2, Psmb3, Psmb7, Psme1, Psph, Rab5if, Rack1, Raly, Ran, Rbbp7, Rbm25l1, Rcl1, RGD1561181, RGD1564906, Rnase4, Rnd2,
Rnf130, Rnf7, Rpl10a, Rpl18, Rpl23, Rpl29, Rpl32, Rpl6, Rps10, Rps11, Rps19, Rps20, Rps5, Rps8, Rpsa, Rrp7a, S100a16, S100a9, Samm50, Scarb1, Scd2, Scp2, Sdc2, Sdcbp, Sec11a,
Sec11c, Selenow, Sephs2, Serpina11, Serpina3m, Shfl, Shmt2, Slc16a1, Slc22a1, Slc22a7, Slc25a10, Slc25a3, Slc38a3, Slc3a2, Slc7a7, Slco1a1, Snrpb, Snrpel1, Snw1, Snx3, Socs2, Sod1, Sparc, Spc24, Spcs3,
Spp2, Srsf5, Ssr2, St3gal6, Stard10, Stmn1, Suclg1, Sult1b1, SULT1C1, Swi5, Timm13, Timm17b, Timm23, Tln2, Tmem183a, Tmem205, Tmem223, Tmem97, Tmt1a, Tram1, Tuba1b, Tubb4b, Tubb5, Txn1, Tyrobp,
Ugdh, UGT1A6, Ugt2b15, Uqcrh, Urah, Usf2, Usp5, Vkorc1, Vps29, Vtn, Ywhah, Zfand6

Down-regulated or lower (263):
Cdc50a, Prodh2, Grhpr, Banf1, Dnase1l3, Cebpa, Nit1, Egfr, Tgoln2, Scn4a, Stt3b, Gda, Dapk1, Wbp1l, Rps3a, Asic3, Tmbim6, Rnf19a, Kdelr2, Akr1c14, Etf1, Acadm, Nipsnap3a, Cmpk1, Amacr,
C3, Slpi, Rpl10, Hnrnpm, Dhrs1, Uox, Marchf6, Mvd, Spon2, Apoe, Aldh3a2, Psmc2, Cmbl, Perp, Fyttd1, Rbp1, Mgst1, Dhtkd1, Pigr, Fbxo9, Sar1b, Upb1, Prelid1, Vdac2, Decr1,
Tat, Amfr, Ttc13, Ddx1, Cd74, Tacr1, Hsd17b6, Rps15, RT1-Da, Rpl12, Tsku, G6pc1, Rab11a, Cdkn1a, Lman1, Creld2, Alcam, Nrbp2, Capn15, Dgat2, Pts, Gc, Fabp7, Rpl39, Acox1,
Eif4a1, Ibsp, Inhbe, Lcat, Azgp1, Cdo1, Crym, Dpyd, Mrps5, F10, Ltap1, Serping1, Tars1, Ftcd, Hexa, Tprg1l, Nrep, Lamp2, Eif4g2, Adipor2, Selenop, Lrp6, Ehhadh, Rai14, LOC302085,
Ahcy, C2, Hspb3, Serpind1, Dusp2, Prdx1, Rarres2, Fasn, Acsl1, Smad5, Tnf, Fdft1, Pabir1, Ddx6, Hhex, Baat, Mdh2, Slc25a30, Cxcl12, Faap24, Srd5a1, Acaa1b, Hacl1, Hspa5, Cyp2a2,
Cpne3, Slc19a2, Idi1, Ephx2, Manf, Slc25a25, Sec22b, Papss2, Cycs, Itih3, Asxl1, Vps51, Bckdhb, Prodh1, Nlgn2, Foxa3, Cp, Slco2b1, Pah, Eef2, Map2k5, Mocs1, Popdc2, Sert1, Cyp7a1,
Gldc, Lrp1, Tst, Papss1, Fgb, Acly, Hmga2, Plpp3, Slc22a18, Eci3, Insyn1, Pkd2, Cavin3, Phlda3, Tmem50a, C5l1, Fetub, Sccpdh, Psmb4, Nsdhl, Usp2, Nfe2l2, Sult1e1, F5, Acadl,
Tfrc, Sdhb, Rida, Adora3, Vegfa, Mgat3, Hadhb, Pld2, Apoc1, Cideb, Acadvl, Akr1a1, Zfhx4, Uqcrc2, RGD1565157, Trap1, Fabp1, Psme4, Pfdn5, Pklr, Mgat4b, Sult2a1, Csad, Acsl4, Stac3,
LOC120101643, Glod5, Cpb2, Tm4sf4, Acp3, LOC100125365, Sult1a1, Ece1, Mfsd2a, Acaa2, Tmed9, Hspe1, Orm1, Apoa5, Dus1l, Med1, Coa5, HSD3B, Pnrc1, Msmo1, Hmgcs1, Glul, Cxxc5, Serpina10, Auh,
Cdh1, Tob2, Hp, Rfc1, Uso1, Cyp2e1, Mxd4, Ccdc47, Ppa1, Ldha, Ugp2, Gck, Pecr, Eif5, Abcb11, Hmgcr, Gbe1, Pemt, Ppp1r3c, Ei24, Katnbl1, Pck1, Ghdc, Smpd1, Cisd1,
Depp1, Rps17, Tmem176a, Tmed7, Hectd1, Desi2, Peli1, Hao2, Sumo3, Gnmt, Isca2, Ddx24, Haao
